Organism: Homo sapiens
Source: Harmonizome dataset CM4AI KOLF21J CRISPRi Gene Perturbation Atlas
Set type: gene perturbation
Association: gene-gene perturbation associations by differential expression of gene A following perturbation of gene B
Measurement: gene expression by RNA-seq

Increased expression (247):
CDH10 TLR7 NAT16 PON1 PROX2 BOLL MUC1 LMOD3 SLC2A7 ABCC11 C22orf42 KLF1 FETUB MLANA S100A14 REC114 SPDYE6 SOX30 GJC2 BTG4 UBE2L5 TPPP AOC1 TAFA3 SPMIP8
PCDHB8 CHAT CD163 NTRK2 UMOD CDH5 SLC5A8 MS4A4E OR52H1 ENPP6 SPINK4 SLC6A19 SLC5A7 COX4I2 CFHR3 APLN NME6 ASGR2 SPINT4 KISS1R MYL3 NMUR1 TLDC2 PODN SOST
SPDEF CORO6 LRRC63 ACVRL1 AIFM3 UNC13A ASB12 SCNN1G UMODL1 ADH1B MFAP4 MYOM2 KCNE2 NPR3 CATSPERT GPRASP3 FAM240B ASDURF IRAG2 SEPTIN14 ZAR1 YIPF4 GPR35 FOXN4 MINAR2
ODAPH TMEM270 ACKR5 SPMAP2L TBC1D3I DEFB109B H4C12 H3-7 SERTM2 ARMH2 MEIOSIN CEACAM8 OR1C1 WNT16 TLR1 IL6 CACNA1S ZIC4 CXCL16 CYP3A4 ANXA13 DEFB1 ACOT1 MYH13 GHRHR
MYOT DOK7 OR51M1 MS4A5 RNF183 GPR83 STARD6 BLNK TMEM179 NPFF HNF4A SLC25A52 BTNL2 RESP18 AQP4 TSLP VNN2 GCOM1 CAMK2A GOLGA6A LAIR1 SYNE3 NOG KLF4 CABP5
APOH GP1BB VAX2 ENDOU IL17REL GAL3ST2 CCL25 RSAD2 GAR1 CPA2 SLC4A1 ZGLP1 CHST5 GSC2 ERVV-1 KCNA4 PCDHAC1 SLC17A3 NPM2 CHIT1 ZC3H11D LRRC15 TCP11X2 PAGE4 HUS1B
TRIM50 GABRR3 PCDHGA7 TMEM139 KLK11 KLK6 VMO1 TMEM86A MAPK11 SPNS3 TBC1D26 LYZL4 EIF3CL ALLC MSLN EPO FADS6 FUT5 VTCN1 CHRM4 KCNH3 NPAS4 MLC1 AGO4 OR2H1
PPP1R3G TMEM88 OR1B1 IL12A ASCL5 DNAH8 POU3F3 ABCD2 GPRC5D CYBB SLC27A6 XKRX CD248 SFT2D1 PKP3 GLB1L CNOT2 MBNL3 CTSB CIMAP3 ARAP3 CHRD CLCF1 CDK10 NAT2
PLD6 RAD21L1 CSTL1 FOXP2 COL24A1 MPC1 TMEM220 PAWR ASRGL1 C8orf82 CHADL RFESD PCDHGB7 COL11A2 ELOVL4 SLC22A14 PTGER2 EIF2B5 SCAP HMG20A CASP2 SCAND1 EPCAM PDCD5 ATP5IF1
PABPN1 RSPRY1 MKRN2OS MOB3B BCCIP HSBP1 PPP2R2C SYF2 CAPS2 MYL12B ACOT11 FGFR4 DTNB AFG2A CPT2 PFDN5 TRAPPC3 ARHGAP1 SMAD6 FLVCR1 EIF4A2 SCN1A

Decreased expression (121):
- SBSPON (somatomedin B and thrombospondin type 1 domain containing)
- MARCHF9 (membrane associated ring-CH-type finger 9)
- HSF5 (heat shock transcription factor 5)
- METTL24 (methyltransferase like 24)
- SIX6 (SIX homeobox 6)
- OR2A5 (olfactory receptor family 2 subfamily A member 5)
- VPS37D (VPS37D subunit of ESCRT-I)
- TGM2 (transglutaminase 2)
- LCP2 (lymphocyte cytosolic protein 2)
- POTEJ (POTE ankyrin domain family member J)
- TMIGD2 (transmembrane and immunoglobulin domain containing 2)
- HCN2 (hyperpolarization activated cyclic nucleotide gated potassium and sodium channel 2)
- ZNF471 (zinc finger protein 471)
- ABHD15 (abhydrolase domain containing 15)
- LHX6 (LIM homeobox 6)
- TMPRSS11E (transmembrane serine protease 11E)
- NR4A3 (nuclear receptor subfamily 4 group A member 3)
- SNPH (syntaphilin)
- PGBDF (plakoglobin binding and degradation factor)
- NLRP10 (NLR family pyrin domain containing 10)
- GMFG (glia maturation factor gamma)
- NBEA (neurobeachin)
- PRICKLE4 (prickle planar cell polarity protein 4)
- FGF22 (fibroblast growth factor 22)
- NOTO (notochord homeobox)
- ITIH2 (inter-alpha-trypsin inhibitor heavy chain 2)
- CHRNA10 (cholinergic receptor nicotinic alpha 10 subunit)
- JOSD2 (Josephin domain containing 2)
- UPK3B (uroplakin 3B)
- DTX3 (deltex E3 ubiquitin ligase 3)
- PLA2G4B (phospholipase A2 group IVB)
- CCDC27 (coiled-coil domain containing 27)
- LMOD2 (leiomodin 2)
- DRC10 (dynein regulatory complex subunit 10)
- FMO2 (flavin containing dimethylaniline monoxygenase 2)
- EPHA3 (EPH receptor A3)
- ERFE (erythroferrone)
- FMO1 (flavin containing dimethylaniline monoxygenase 1)
- SPACA9 (sperm acrosome associated 9)
- C1orf74 (chromosome 1 open reading frame 74)
- OR52E4 (olfactory receptor family 52 subfamily E member 4)
- SERPING1 (serpin family G member 1)
- CLEC18B (C-type lectin domain family 18 member B)
- CLDN34 (claudin 34)
- PIWIL3 (piwi like RNA-mediated gene silencing 3)
- PSD (pleckstrin and Sec7 domain containing)
- CCDC78 (coiled-coil domain containing 78)
- CASKIN1 (CASK interacting protein 1)
- HNF1B (HNF1 homeobox B)
- SMTNL1 (smoothelin like 1)
- PPIB (peptidylprolyl isomerase B)
- TMEM81 (transmembrane protein 81)
- PTOV1 (PTOV1 extended AT-hook containing adaptor protein)
- ZNF253 (zinc finger protein 253)
- CLEC2D (C-type lectin domain family 2 member D)
- H6PD (hexose-6-phosphate dehydrogenase/glucose 1-dehydrogenase)
- ILDR1 (immunoglobulin like domain containing receptor 1)
- ADH4 (alcohol dehydrogenase 4 (class II), pi polypeptide)
- EGFLAM (EGF like, fibronectin type III and laminin G domains)
- PDE1A (phosphodiesterase 1A)
- ARHGEF38 (Rho guanine nucleotide exchange factor 38)
- CEP350 (centrosomal protein 350)
- GABRA3 (gamma-aminobutyric acid type A receptor subunit alpha3)
- QTGAL (queuosine-tRNA galactosyltransferase)
- XKR6 (XK related 6)
- ATG4C (autophagy related 4C cysteine peptidase)
- UHRF1 (ubiquitin like with PHD and ring finger domains 1)
- CDC42EP1 (CDC42 effector protein 1)
- CORIN (corin, serine peptidase)
- ARHGEF18 (Rho/Rac guanine nucleotide exchange factor 18)
- ZNF221 (zinc finger protein 221)
- SMC1B (structural maintenance of chromosomes 1B)
- SYN3 (synapsin III)
- UNC45A (unc-45 myosin chaperone A)
- TEX261 (testis expressed 261)
- TNFRSF18 (TNF receptor superfamily member 18)
- PACRG (parkin coregulated)
- ASMT (acetylserotonin O-methyltransferase)
- SGCE (sarcoglycan epsilon)
- CNOT4 (CCR4-NOT transcription complex subunit 4)
- NDUFA5 (NADH:ubiquinone oxidoreductase subunit A5)
- ZNF234 (zinc finger protein 234)
- DHX32 (DEAH-box helicase 32 (putative))
- DLEU7 (deleted in lymphocytic leukemia 7)
- SNX24 (sorting nexin 24)
- PASK (PAS domain containing serine/threonine kinase)
- ARHGEF26 (Rho guanine nucleotide exchange factor 26)
- GRIA1 (glutamate ionotropic receptor AMPA type subunit 1)
- MECOM (MDS1 and EVI1 complex locus)
- IDO2 (indoleamine 2,3-dioxygenase 2)
- RTBDN (retbindin)
- KRABD3 (KRAB domain containing 3)
- RABL2A (RAB, member of RAS oncogene family like 2A)
- SCAI (suppressor of cancer cell invasion)
- AFDN (afadin, adherens junction formation factor)
- ZWILCH (zwilch kinetochore protein)
- NCOA2 (nuclear receptor coactivator 2)
- OTOG (otogelin)
- TSPAN11 (tetraspanin 11)
- SLC35B2 (solute carrier family 35 member B2)
- AQP5 (aquaporin 5)
- SMTNL2 (smoothelin like 2)
- QARS1 (glutaminyl-tRNA synthetase 1)
- GRHPR (glyoxylate and hydroxypyruvate reductase)
- ZFP64 (ZFP64 zinc finger protein)
- GPR153 (G protein-coupled receptor 153)
- FANCA (FA complementation group A)
- TRMT11 (tRNA methyltransferase 11)
- CFAP210 (cilia and flagella associated protein 210)
- RIPPLY3 (ripply transcriptional repressor 3)
- ISG15 (ISG15 ubiquitin like modifier)
- SOWAHD (sosondowah ankyrin repeat domain family member D)
- NCR3LG1 (natural killer cell cytotoxicity receptor 3 ligand 1)
- KLK13 (kallikrein related peptidase 13)
- TNFRSF13C (TNF receptor superfamily member 13C)
- ZFP36 (ZFP36 zinc finger CCCH-type)
- RSPH9 (radial spoke head component 9)
- PCED1A (PC-esterase domain containing 1A)
- ESRP2 (epithelial splicing regulatory protein 2)
- SCARF2 (scavenger receptor class F member 2)
- MBTPS2 (membrane bound transcription factor peptidase, site 2)

Gene list: MFSD2A
